Organism: Homo sapiens
Source: Harmonizome dataset Carcinogenome Chemical Perturbation Carcinogenicity Signatures
Set type: small molecule perturbation
Association: gene-small molecule perturbation associations by differential expression of gene following small molecule perturbation
Measurement: gene expression by L1000 assay

Increased expression (21):
TIAM1, CASP2, AGR2, E2F2, RRS1, CNRIP1, PRKCH, LGMN, PYCR1, TSKU, SYNE2, AP5M1, TCFL5, SLC35A3, CEBPD, LAGE3, MTA2, DPH2, HOXA5, ECH1, MDM4

Decreased expression (18):
HAT1, TNIP1, BASP1, COTL1, ITGAE, DSG2, MTERF3, DNAJA3, NRIP1, EZH2, P2RX5, XPNPEP1, FBN1, RAD51C, PSIP1, RPA3, ITGAL, RHOG

Gene set: CRCGN015_MCF10A.TP53.M_24H:D05
fm550 perturbation at 24 h in MCF10A.TP53.M (Carcinogenome)
